Organism: Homo sapiens
Source: Enrichr library LINCS L1000 Chem Pert
Set type: genes differentially expressed after treatment with a drug or compound
Resource: https://clue.io/

Up-regulated or higher (64):
ADGRE5, ANXA6, ARAP2, AREG, ARL4C, ATP2B4, BECN1, CA11, CAP1, CASP10, CCL20, CD44, CMAHP, CSRP1, EDN1, EIF5A, EMP3, EMX2, ESR2, ETS2, EXOSC4, FAM107A, FHL2, GBP1, GBP2,
GFUS, GUK1, HOPX, IER5, IL32, ILK, KLK5, KYNU, LAMA3, MALL, MT1F, MT1G, MT1H, MT1X, MXRA7, NDRG2, NUPR1, PALLD, PAN2, PDE8B, PDLIM1, PDZK1IP1, PI3, PLEKHJ1, PRKCQ,
PRNP, PRSS2, RBP1, RFX5, RHOC, SAT1, SERPINB2, SMAD3, STK38L, TIMM22, TMEM45A, TSC22D3, VCL, ZYX

Down-regulated or lower (51):
- SERINC5 (serine incorporator 5)
- TACSTD2 (tumor associated calcium signal transducer 2)
- JADE2 (jade family PHD finger 2)
- FN1 (fibronectin 1)
- C2CD5 (C2 calcium dependent domain containing 5)
- SDC2 (syndecan 2)
- MUC1 (mucin 1, cell surface associated)
- CCNA2 (cyclin A2)
- PBX3 (PBX homeobox 3)
- FABP5 (fatty acid binding protein 5)
- IGL (immunoglobulin lambda locus)
- EPHA3 (EPH receptor A3)
- COL6A1 (collagen type VI alpha 1 chain)
- OLFML2B (olfactomedin like 2B)
- TIMP1 (TIMP metallopeptidase inhibitor 1)
- MPO (myeloperoxidase)
- PFN2 (profilin 2)
- COL1A2 (collagen type I alpha 2 chain)
- CCNB2 (cyclin B2)
- GNG11 (G protein subunit gamma 11)
- MAN1C1 (mannosidase alpha class 1C member 1)
- INSIG1 (insulin induced gene 1)
- FOXC1 (forkhead box C1)
- TXNDC9 (thioredoxin domain containing 9)
- FABP4 (fatty acid binding protein 4)
- ANP32E (acidic nuclear phosphoprotein 32 family member E)
- DNAJC15 (DnaJ heat shock protein family (Hsp40) member C15)
- GINS2 (GINS complex subunit 2)
- TP53 (tumor protein p53)
- TRMT5 (tRNA methyltransferase 5)
- ACAT2 (acetyl-CoA acetyltransferase 2)
- KIF20A (kinesin family member 20A)
- SORL1 (sortilin related receptor 1)
- SPOCK1 (SPARC (osteonectin), cwcv and kazal like domains proteoglycan 1)
- PKIA (cAMP-dependent protein kinase inhibitor alpha)
- TSPYL5 (TSPY like 5)
- EFEMP1 (EGF-like fibulin extracellular matrix protein 1)
- TRAPPC2L (trafficking protein particle complex subunit 2L)
- VAT1 (vesicle amine transport 1)
- LUM (lumican)
- PTMA (prothymosin alpha)
- TMX4 (thioredoxin related transmembrane protein 4)
- GGH (gamma-glutamyl hydrolase)
- G0S2 (G0/G1 switch 2)
- S100P (S100 calcium binding protein P)
- LMNB1 (lamin B1)
- ATF5 (activating transcription factor 5)
- ANPEP (alanyl aminopeptidase, membrane)
- SCGB2A1 (secretoglobin family 2A member 1)
- SPARC (secreted protein acidic and cysteine rich)
- SPP1 (secreted phosphoprotein 1)

Gene set: LJP006 MCF7 24H-Y-39983-10
